# CRCGN010_HEPG2_24H:H10

Organism: Homo sapiens
Source: Harmonizome dataset Carcinogenome Chemical Perturbation Carcinogenicity Signatures
Set type: small molecule perturbation
Association: gene-small molecule perturbation associations by differential expression of gene following small molecule perturbation
Measurement: gene expression by L1000 assay

triclosan 5.0 um perturbation at 24 h in HEPG2 (Carcinogenome)

Increased expression (29):
- ABHD6 (abhydrolase domain containing 6, acylglycerol lipase)
- CLPX (caseinolytic mitochondrial matrix peptidase chaperone subunit X)
- ABCC5 (ATP binding cassette subfamily C member 5)
- DNAJB2 (DnaJ heat shock protein family (Hsp40) member B2)
- CHN1 (chimerin 1)
- E2F2 (E2F transcription factor 2)
- GPATCH8 (G-patch domain containing 8)
- DCUN1D4 (defective in cullin neddylation 1 domain containing 4)
- BPHL (biphenyl hydrolase like)
- MMP1 (matrix metallopeptidase 1)
- NFIL3 (nuclear factor, interleukin 3 regulated)
- KCNK1 (potassium two pore domain channel subfamily K member 1)
- STK10 (serine/threonine kinase 10)
- MEST (mesoderm specific transcript)
- P4HTM (prolyl 4-hydroxylase, transmembrane)
- CHAC1 (ChaC glutathione specific gamma-glutamylcyclotransferase 1)
- KLHL9 (kelch like family member 9)
- ATP11B (ATPase phospholipid transporting 11B (putative))
- PLS1 (plastin 1)
- CEP57 (centrosomal protein 57)
- GATA2 (GATA binding protein 2)
- PPARG (peroxisome proliferator activated receptor gamma)
- CYCS (cytochrome c, somatic)
- SNAP25 (synaptosome associated protein 25)
- CSK (C-terminal Src kinase)
- NOTCH1 (notch receptor 1)
- TBX19 (T-box transcription factor 19)
- RFNG (RFNG O-fucosylpeptide 3-beta-N-acetylglucosaminyltransferase)
- HCAR3 (hydroxycarboxylic acid receptor 3)

Decreased expression (30):
IARS2 LDHD ARID5B MAPK13 GNAS MRPS2 SLC25A13 TLR4 PCNA ZNF586 FASTKD5 MAP4K4 TLCD3A WASHC4 OXA1L HERPUD1 SLC7A5 HMGCS1 PKIG NR2F6 SNX11 NGRN ITGAE MEF2B UAP1L1
RFC2 CHRNB1 RBM6 LIPG PRPF4
